Gene list: OTULIN
Species: Homo sapiens
Database: Harmonizome dataset CM4AI KOLF21J CRISPRi Gene Perturbation Atlas
Set type: gene perturbation
Association: gene-gene perturbation associations by differential expression of gene A following perturbation of gene B
Measurement: gene expression by RNA-seq

Increased expression (296):
AGTR1, SH2D7, SKOR1, OR2AG2, HBA1, MTTP, SLC22A13, OOEP, SERF1B, FAM221B, SUSD2, GADL1, LCN12, KHDC3L, CXorf65, ADTRP, PCDHGB3, ZACN, CLEC12A, MS4A4E, MS4A4A, OR52H1, LIPH, SCN2B, SERPINA10,
MAGEA3, RAX, FOXA1, SOX17, PNMA5, F2, SHE, C2orf78, AIPL1, SPACA5, CHRNA10, DNAH2, SGCG, ELL3, NRSN1, MEIG1, FCGR3A, NFE2, CD38, PITX2, OVCH2, SPHK1, CPLX4, ADAT3, NPIPA3,
SPINK14, RFX6, CRYGB, OR2G6, PTK6, B3GNT3, BFSP2, CORO6, TRPC5OS, LGALS9, SULT6B1, UTP18, LOC124901872, AANAT, CD300LF, CYP21A2, ADGRG3, MGAT4D, FRG2C, MLN, DOK2, XKR3, GCSAM, REP15, TBX10,
PARVG, GPX5, OPRM1, ZAR1, TBC1D3I, CIMAP1B, MINDY4B, IHO1, GARIN4, CFAP206, FLACC1, RTL9, SMIM38, PNMA8B, GOLGA6L7, DDC, C3AR1, SLC22A8, BEST3, MAP1LC3C, PTPRQ, MTNR1B, OAS1, RAB41, ELAVL4,
DDX43, MECP2, NRN1, CLNS1A, HLX, HRH4, PLEKHG7, TNFRSF18, DSG1, MAL, ZAR1L, LRRC73, BLNK, VCX3B, C9, SBSN, OPLAH, S100B, PIWIL1, CREB3L3, ZIC4, LDHAL6A, CD79A, COL20A1, GHRH,
KRT17, CXCR4, CXCR2, DGCR6, LCN9, LRRIQ3, GOLGA6D, TDRD12, SLC6A12, CPA5, APBB1IP, VWA7, TEKT5, SLC22A24, BTNL8, SERPINB10, GBA3, MORC1, NPIPB15, PCDHGB4, PCDHGB2, RPA4, MYF5, BRDT, OXGR1,
EDN3, ZNF541, POF1B, DCT, ZCCHC12, LRRK2, HMGB4, OR13G1, EFCC1, SLC25A34, LDLRAD1, C1orf105, ERVV-1, SERPINB7, CASQ1, CPN2, GBX1, ACSS1, C22orf31, SLC38A8, INCA1, EPHA10, SERPINI2, SRBD1, LY96,
ITGB2, TF, ZGLP1, AMH, TPPP3, NT5DC4, SCNN1B, PDCD1LG2, CRHBP, GSDMC, BOLL, TEX36, TBC1D21, EPX, MEIOB, DEFB134, KCNK15, ADRA1B, SCN3A, MMP10, F13A1, MT1M, PPP1R3G, PXT1, ANGPTL6,
DBX2, FCAR, TMEM88, ZNF471, DCST2, GALNT15, ABCD2, CLEC2A, FCN1, TGM1, BIN2, IRX5, MYCN, NLRP9, OR14A2, APOL5, RNF223, ANXA8, KIAA0753, FKBP11, SLC66A1, SV2C, TCF15, HECTD1, ST7L,
GABRG1, AUNIP, RTTN, WRAP53, GPR87, ARFRP1, IFT46, CEP78, LEKR1, KEL, ST6GAL1, ASCC1, SGIP1, MKX, ZMYM4, SCT, ZNF778, EIF4A3, CEP295, FLOT1, P4HA3, PLA2G10, MLLT10, NRF1, RBM6,
NMU, KRABD4, PCDHB16, STX19, HIP1, ATAD3B, RNF14, ENTPD4, MACC1, PFDN1, ZBTB49, HDIP1, ZKSCAN8, ZMIZ2, PTGFRN, KIAA0825, ORMDL3, FNTA, RNLS, SPN, RANGAP1, GAB1, ZBED11, ATP11A, NDUFAF2,
SUMF2, KCNQ5, MRPL34, HMGCS1, RAB9B, GHR, CNOT1, DNAJC15, ZNF506, APLF, RAD17, TRIM25, ZNF649, ZNF621, SMARCA2, KIAA1549, CHST15, EHMT1, RAD51AP1, MCM10, GASK1A

Decreased expression (165):
RIMBP2 OVOL3 ABCA10 CARD6 KIF1C-AS1 IFIH1 SERPIND1 KRT10 SIM2 SAMD15 PCDHGB5 TAS1R1 ZNF703 CDC20B ANKRD65 AMER2 WBP2NL BBS5 RBM3 HES4 HGD PTX3 ZBTB2 ELF4 GJA4
ACOT1 NPL GABRB2 NKD2 DDAH1 TRIM68 KCTD4 TBC1D14 ALOX5 LAIR1 TNFRSF11B SDS TG GPRC6A CCN3 OPTC RASA4 SLC35F1 DUSP2 MATCAP2 CFAP119 TMEM238L PPP3CA RSPH10B ZNF446
PDZRN4 ALDH3B1 SPATA12 GBA1 SLC25A51 PAIP1 REXO4 GARRE1 FAM43A SNAPC3 ATP6V0E2 ACTB ARMC6 TIMM23B ZNF681 CTXN1 COL11A2 ELFN1 FOXM1 RSPH14 C1QTNF12 ABL1 PPP2R5B TEKT3 C2CD3
ATXN7L1 OTX2 HIVEP1 ITGB5 NPAS1 CBLL1 NINJ2 TSLIG2 RSPO2 ATAD3A CFAP410 ZNF554 DTNB VSTM4 ILF2 IRAK2 LAMA2 PRSS3 NHLH2 MXRA5 ZCCHC8 ARHGEF6 DCAKD NCOA1 SND1
METTL2A PRMT1 TRIM28 CCND1 COL2A1 YAP1 NFATC2IP PTPN23 RPSA2 CHD4 PIP5K1A ACVR1B ZDHHC9 LDB2 FAM110C DGKG POLM UNC13B KDELR1 STOM DENND2B RAB14 HMOX2 LRRC37A SMAD9
MTA3 EIF4G2 SMUG1 ERBIN TMEM42 GOLIM4 ZNF493 TRPC6 WBP11 RHOV CNTN3 NAGA IGSF21 PIKFYVE POLE SRSF5 OTULIN PGAP3 THOC3 RNF212 TANC2 SPATA24 OTUD6B CCDC85C RWDD2B
SH2B3 ACO1 TMOD2 B4GALNT4 QRICH1 SCRIB MEGF10 TRIP6 MPST GAPDH MAMDC2 N4BP2L1 MTHFSD KMT5B SORCS2
